# CRCGN008_HEPG2_24H:F08

Organism: Homo sapiens
Source: Harmonizome dataset Carcinogenome Chemical Perturbation Carcinogenicity Signatures
Set type: small molecule perturbation
Association: gene-small molecule perturbation associations by differential expression of gene following small molecule perturbation
Measurement: gene expression by L1000 assay

DMSO perturbation at 24 h in HEPG2 (Carcinogenome)

Increased expression (19):
- INTS3 (integrator complex subunit 3)
- ABCC5 (ATP binding cassette subfamily C member 5)
- PPARG (peroxisome proliferator activated receptor gamma)
- LCN2 (lipocalin 2)
- NPDC1 (neural proliferation, differentiation and control 1)
- NMU (neuromedin U)
- IKZF1 (IKAROS family zinc finger 1)
- ANO1 (anoctamin 1)
- EGF (epidermal growth factor)
- APBB2 (amyloid beta precursor protein binding family B member 2)
- MAP7 (microtubule associated protein 7)
- EPHA3 (EPH receptor A3)
- APLNR (apelin receptor)
- ZNF589 (zinc finger protein 589)
- NFATC4 (nuclear factor of activated T cells 4)
- SCRN1 (secernin 1)
- AK6 (adenylate kinase 6)
- GNA15 (G protein subunit alpha 15)
- FSD1 (fibronectin type III and SPRY domain containing 1)

Decreased expression (22):
SLC5A6, HSD17B11, C2CD5, ADI1, DSG2, HLA-DMA, OXA1L, SPAG4, FASTKD5, FIS1, TXNDC9, SNX11, SNCA, ICAM3, ASPSCR1, ANKRD49, RANBP2, MATN4, IP6K2, RGS2, KCNF1, CHPF
